ZFP36L1 (DataSet_03_371)
Homo sapiens, KnockTF

Method: differential expression after knockdown or knockout of a transcription factor or cofactor; direction is not given

Most changed genes, in the source's order (500):
DNAJC22, SAMD11, LRRC32, COL9A3, RET, RSPO1, RELN, KLHL14, PCDHGA4, HGFAC, TNFSF10, PHOSPHO1, MMRN2, GPRC5C, COL9A2, ANK1, LRP1B, CRIP2, CD8A, LMTK3, PCDHB7, CST4, BMF, ATOH8, AKR7A2P1,
SULT2B1, SLC14A1, SSC5D, XAF1, CCNB3, OR2A20P, KRABD2, MYT1, PCDHB9, RGS11, KIF12, ENTPD2, PCDHB13, SCTR, AMBP, GPR61, CYP7B1, KCNMB2, LBH, BCYRN1, PCDHGB2, FGF18, FRK, SLC35F4, PGCKA1,
CLIC3, NHLH1, DDO, MIR635, DLX2, TMEFF1, ITGB6, SLIT2, FXYD2, SCARA5, SLC12A8, MYO15B, C8orf34, DCN, CDH6, NR4A3, TEKT4, ZBBX, PCDHB14, LRRC4, SMAD6, PCDHB2, GCNT7, CYP2E1, TMTC1,
TBR1, ZMYND15, PTPRD, KLHDC9, TIGD4, TMIE, C2orf66, SNORA80B, MIR186, BTBD18, SUGT1P3, PDE1A, NRCAM, ARHGAP24, ITGB8, ADAP1, GATA3, INHA, PROC, CTSO, FOXP2, SLC43A2, FLT3LG, GGT1, MEFV,
SLC3A1, DNAH3, CELF5, NTN3, CD14, NLRP11, PCDHGA7, SH3GL1P2, ID2, PCDH7, FGFR3, YPEL2, NEBL, FEM1A, IZUMO4, KCNJ16, ARX, TCHH, SLC25A21, ID4, SLC44A5, NPW, SLITRK5, CARNS1, SEZ6,
CST7, ESR1, PLTP, CRYAB, PLCH1, CYTIP, PPP1R1C, SCN3A, RHBDL2, ZPLD1, GPR37L1, ARL13A, CST6, MAFA, WDR86, KRTDAP, RBM34, SULT1A1, SP9, HLA-DOB, KHDC1L, DPRXP4, DOK7, NTN5, CYP1B1,
LHX9, CA11, ITGA11, IER5L, DHRS3, ST8SIA4, SLC5A12, HEY1, RHBDL1, PDE6C, ABCA9, ADAMTS5, COL5A2, ZNF608, ADAMTS15, NEDD9, NIPSNAP3B, PLA2R1, NXNL2, TNFSF18, EPHA3, MSH4, RORA, SMC1B, AEBP1,
TSPAN11, NPR3, SPP1, PDGFRA, LPAR6, CNTN5, CD226, ENPP3, ACTG2, TNXB, SERHL, SNTG2, C19orf18, TMT1A, NEK5, CARD11, HLA-DMA, MIR641, MIR590, C14orf132, DSCR9, ZNF564, LYPD6B, MEIS3, C1QL1,
ASB9, KCND2, C1orf53, NEUROG2, RASGEF1B, CIMIP5, FRMPD4, MST1P2, SRD5A1P1, CST2, PCDHB11, GRIN3B, TP53INP1, KCTD15, NPR1, TAS1R3, PTGER4, ROBO2, SNORD69, SCARNA12, PCDHGB6, C12orf57, IL15, PEX11G, CA8,
RHOBTB1, TNFSF13B, SHH, NOXA1, SNORA75, ZNF469, GBP2, PCDHB6, TBC1D10C, HES1, IL17RE, LRRC56, SGK2, FER1L4, CXXC4, GNG11, CD69, HECW1, TYMP, CDHR5, NKAIN4, FGF8, SLC2A9, PLAGL1, SSPN,
OMG, CHAD, CD72, PRICKLE1, RDH16, CDH18, DAAM2, ADAM33, MPZL2, ABCA10, TMSB15A, RSPH1, SYNC, KCNK3, OTP, HOXC5, SPATA31G1, KCNJ10, ATG9B, CLDN5, HEATR4, C9orf153, FSIP2, SLC6A17, MIR331,
SNORD48, SNORA7B, MIR548AA1, RPS10P7, EEF1DP3, C4A, PCDHGA6, DIO3OS, NSFP1, KLHL24, RHOU, SLC47A2, ACOT11, MGAT2, ADAMTS13, FAM131B, SNED1, CST1, EMILIN1, EBLN2, L1CAM, ADHFE1, P2RY6, DCLK1, RASGRF2,
MXRA8, OAS2, AVPR1B, MIAT, IDUA, ARRDC3, GDF15, CPEB2, ABI3BP, SLC16A14, SKOR1, C1R, CCNO, PPP1R3F, DDX43, PLEKHA4, SNORA5C, SNORD101, NTF4, MIF, SDSL, TMT1B, MIA2, PDXP, UNC13C,
IFIT2, MUC20, ZNF491, TRNP1, RCOR2, RCBTB2, NME3, TFPI2, PRDM1, RUNDC3A, WDR93, FOXH1, TTC9B, C1S, BCL2L15, AADACL2, SNORA70, TMEM278, CFHR1, PCDHGB7, MEMO1, MYO7A, HAP1, LFNG, CRYAA,
ID1, NEK8, CAPN12, SIPA1L2, GRIK5, CHRNA7, NUPR1, DNASE1L2, MMP11, ZNF43, HEXIM2, RAPGEF3, TRIM22, OASL, CLIC2, PPP1R3G, PCDHGA11, TRAF5, PNPLA7, ALPK1, BLVRB, CTSF, KYNU, BTBD8, DRD4,
SLC26A11, TTYH1, EFR3B, MEGF6, DNAJC12, BACH2, HLA-J, HECW2, CAPS, SYTL2, NICOL1, QRICH2, LCN12, RASD1, PDE4B, ZDHHC11, LPIN3, SAMD9L, LAG3, PCDHGA10, CNTNAP3, SCN9A, PRKG2, PDGFD, CDKN2B,
THBS3, LSM12, ZNF345, CFH, COPZ2, PON1, PGLYRP1, PRSS3, SLC7A9, NGEF, FNDC8, KCNK2, ULK2, SYNGR4, CRYBA1, HLF, HGD, CD160, CHRNB4, CXCR4, SPATA1, KCNK15, RFPL2, SYT5, IRS4,
ADAM20, GLUL, ALDOB, ZNF593, ZNF660, PXDNL, TMEM86A, SH2D6, GUCY1A2, BMP3, FAM167A, CABP1, FTCD, SPATA18, SLC22A15, SPDYA, KLF15, NPY1R, SPMIP6, YPEL4, CCDC110, SYT12, AMY1B, SLC22A1, GNG7,
SPACA4, CIMAP1B, BHLHA15, CIMAP1D, CLDN7, RGPD6, LRIT3, MYADML2, TCN2, GNG2, CNGA1, DLL1, CSAG1, LILRB3, PCDHGA1, C22orf42, SNORD116-1, SNORD15B, MDP1, RTL1, TAS2R20, ZNF578, PCDHGA9, MIR98, CDKN2D,
DBP, MYL5, REEP2, ZNF467, SOCS1, CCDC7, GET4, PDF, OXTR, MALAT1, TET1, HTRA1, NOX1, KLHL35, ZNF224, RPS2P32, VMO1, KCTD16, MXD4, KCNF1, PAX2, HLA-DMB, PMEPA1, GPCPD1, MC1R
